# Roxadustat_SW 1088

Organism: Homo sapiens
Source: Harmonizome dataset Tahoe Therapeutics Tahoe 100M Perturbation Atlas
Set type: drug perturbation
Association: gene-drug perturbation associations by differential expression of gene following drug perturbation
Measurement: gene expression by RNA-seq

Roxadustat perturbation in SW 1088 cell line (Tahoe Therapeutics)

Increased expression (100):
NDRG1, TRIO, FN1, JARID2, RBM39, EXT1, DST, PCBP2, BHLHE40, COL6A3, PKM, SERPINE1, AHNAK, SAMD4A, FMNL2, FRMD6, PTMA, ARB2A, LIMS1, RBMS3, SF3B1, PALM2AKAP2, PLOD2, PGK1, ESYT2,
CD44, NCOR2, HSP90AA1, SLC39A14, PICALM, RASA3, CLMP, MYH9, NR3C1, APP, ANTXR2, TOP2B, ADAM9, SETX, RPS16, HIVEP2, WAC, UAP1, EEF1A1, SLMAP, ACTG1, NPM1, PABPC1, ADM, RPL27,
EIF5AL1, PLCB4, WWOX, UBR5, CAMK2D, MED13L, RPS19, MYO9B, CNOT8, LIMCH1, UBA6, SFPQ, RPL37A, DDAH1, APLP2, RBPJ, HNRNPA2B1, CAVIN1, PRKAG2, TPI1, WSB1, RPS6, RPL28, C12orf75, KIRREL1,
FBXO32, HNRNPD, RPL7, HNRNPA1, ST3GAL1, SLC25A26, PDCD6IP, HIPK2, VGF, IL1R1, YWHAG, FEM1C, MAP2K1, IGFBP7, VPS72, TNRC6A, VPS13A, IL6, ANKRD36C, MYL6, SPTBN1, SMAD3, GRAMD1B, MICAL2, PSMA7

Decreased expression (100):
GAPDH, HSPA5, HSP90B1, TGFBI, HLA-B, TIMP3, B2M, AKAP9, CALU, SEMA5A, CANX, PTPN14, ANXA2, TENT5A, TOP2A, RABGEF1, TRA2A, GOLGA4, HLA-C, KANSL1, KMT2E, ERC2, FNDC3B, HMGA2, TMEM158,
CLIC4, EPAS1, AP3B1, CCDC88A, FTH1, WASF2, EIF1, ZBTB20, PHLDA1, UBE2H, TMEM165, CDK13, LOXL2, MT2A, GLG1, HIP1, GCC2, NIPBL, PDIA6, TTC3, SND1, EHBP1, N4BP2L2, ZNF395, ATP13A3,
KCNMA1, CDH13, DYNC1LI2, COL6A1, SLC16A1, GFPT1, LRRFIP1, TMSB4X, ASPH, KCTD9, MBD5, POLR2A, PPIB, ANKIB1, SPRED2, RAB1A, ZSWIM6, HYCC1, ASCC3, DSCAM, ITGA2, ANKHD1, SERPINE2, MT1X, STC1,
TAS2R14, EMP1, RPL27A, SPDYA, SEC24A, GPR173, WNT5A, ROBO1, ZC3H11A, RAB2A, NAV2, PDIA5, HDLBP, PIBF1, PRELID2, SLC38A2, S100A10, GARS1, COG5, SEPTIN2, NRXN3, RYK, KDM5B, ERO1A, NUCKS1
